Perturbed factor: Crebbp (DataSet_11_227)
Species: Mus musculus
Database: KnockTF
Method: differential expression after knockdown or knockout of a transcription factor or cofactor; direction is not given

Most changed genes, in the source's order (500):
Ddx3y, Xist, Gzma, Fosb, Tspyl5, Fmn2, Eif2s3y, Pls3, Crisp3, Gfi1, Eno2, Uty, Armcx4, Ccdc175, Klhl23, Kdm5d, Ppm1e, Hmgcll1, Rgs1, Tktl1, Ppp1r15a, A630023P12Rik, Tmem51, Map4k3, Dcun1d4,
Fos, Nedd4, Hemgn, Dsel, Ccl5, Rdx, Dmxl2, Hs3st1, Ifnlr1, Pde2a, Trps1, Slc30a4, Ptpn9, Csf2rb, Ddx25, Dnajc12, Rnf183, Gpx7, Ca2, Tgfb3, Psd2, Padi2, Hsd11b1, Rtkn2, Evi5,
Pglyrp1, Thbd, Cntln, Bicd1, Myo1f, Inppl1, Trpm5, Irf6, Fam167a, Nt5dc2, Rab32, Raph1, Gm4349, Plekha8, BC051142, Spry2, Mfsd6, Tmem231, Nr4a1, Ccdc25, Rab37, Slc14a1, Nkg7, Il18, Spred1,
Klrd1, Cul7, Ggh, Naip5, Sec16b, Prmt2, Tfdp2, Rab39b, Tbc1d19, Mansc1, Zc4h2, Rarres1, Lmo4, Chst10, Ptgr1, Nefh, Sapcd1, Lrrn3, Fxyd5, Cbr1, Spo11, Timm8a2, Pld6, Ifi27l2a, Btnl2,
Thyn1, Zfp827, Slc2a6, Krt1, Scmh1, Ffar2, Kdm5b, Ehbp1, A430093F15Rik, Ccdc88a, Gatm, C1qb, Ebi3, Mpeg1, H2-M3, Cd1d1, Slc12a3, Ctnnd1, Cacna1s, Creg2, Man1c1, Smyd2, Actr3b, Stac2, Pdlim2,
Zmynd11, Ak7, Zfp820, Zc3hav1l, Zfp418, Rab33a, Echdc3, Dusp1, Slc35f5, Il15, 2810025M15Rik, Zfp449, Mmp11, Trim13, Cnn3, Cep290, Mrgpre, Ephx1, Eif4e3, Capsl, Adipoq, Il2rb, Clec16a, Gch1, Kmo,
Rgs13, Akna, Gbe1, Fgd2, Prdm5, Eepd1, Fyn, Zfp937, Smad1, Tmem191, Ret, Magee1, Slc25a24, Dkkl1, Zfp939, Sccpdh, Jun, Vsig10, H2-Oa, Cdk5rap1, Sh3yl1, Satb1, Slc39a8, Fhl1, BC028528,
Aif1, Appl2, Mcee, 1700029M20Rik, Fcgr4, Tubb2b, Krt222, Emp3, Gm16386, Rundc3b, Ift70a2, Crlf2, Cpe, Ethe1, Eid2, Adss1, Map3k8, Comt, Gm8369, Zfp623, Celf4, Haao, Golim4, Dzip1, Oosp1,
Egln1, Dse, Gprasp1, Morn4, Trabd2b, Gm3604, Sell, Sh2d2a, Cmtm4, Cyp27a1, Pecam1, Coro2b, Padi3, Klhl7, Sik1, Tspan6, Ank, Armcx2, Hspa1a, Isl1, Ccl22, Aldh5a1, Stk11ip, Atf3, Sult1a1,
Dnaja4, Palm, H2-Eb2, Smim13, Zfp113, Ncf1, Tusc1, Ryr1, Rabl2, Nxph4, Cd69, Hlcs, Elovl4, Sh3bp2, Rapgef4, Zfp458, Anxa5, Spns3, Dennd5a, Ctsl, Rimkla, Rlig1, Ckb, Ryr2, Hexa,
Agl, Npr2, Slc7a7, Cabp1, Zscan18, Tjp2, Mpzl1, Klf4, Tpm2, Ocrl, Pi4k2b, Hspa1b, Klhl41, Zfp36, Dyrk3, Ccdc62, Plin2, G530011O06Rik, Bag3, Itgb5, Gramd1c, Lgmn, Tespa1, Prss55, Hbb-bh1,
Cyth4, Xlr4c, Cd55, Tigd3, Decr1, Vcam1, Arhgap9, Dnajb13, P4htm, Notch1, E030024N20Rik, Plekhm3, Lat, Frrs1, Kifap3, Lefty1, Vwa5a, Trim66, Crebbp, Bltp3a, Gbp8, Camta1, Mob3b, Zmat3, Lrrc56,
Tmprss11e, Sp110, Gabarapl1, Cers6, Ly6d, Gng3, Ypel2, Fcer2a, Faah, Ms4a4c, Bdh1, Cited1, Herpud1, Plekha1, Mxra8, Grn, Iqce, Csrnp2, Gstm5, Pld4, Mxi1, Tusc3, Tcea3, Lrp11, Anxa10,
Spata13, Zfp647, Slc39a11, Camp, 4930513N10Rik, Tnfaip8l2, Xrcc1, Dancr, Lck, Selplg, Slamf9, Spryd7, Nab2, Per1, Qpct, Zfp560, Nod1, Acad8, Pfn2, Gspt2, Ifih1, Rpp25, Cpm, Slfn2, Rab4b,
Zfp69, Naip1, Zfp365, Gsto1, Cercam, Atrnl1, Pxmp2, Sdc1, Cnksr3, Fbxw13, Stxbp1, Neb, Zfp423, Junb, Pbx3, Snord89, Cdh17, Prkar2b, Gnb4, Emc9, Ift122, Bbs1, Prrg1, Dab2ip, Tbc1d2b,
Tnfaip8l1, Cttn, Tspan3, Tbc1d4, Ndrg2, Clcf1, Nudt14, Gem, Tubb2a, Phf11d, Rnf125, Bhlhb9, Syne1, Cd5, Extl1, Pinlyp, 9930012K11Rik, Tet2, A930006K02Rik, Ndrg4, Cyb561, Lst1, C1qa, Rem2, Samsn1,
Fam221a, Kif1b, Piwil2, BC147527, Dkk4, Igf2bp2, Nek8, Cirbp, Klra7, Zfp599, Rbbp9, Chd5, Slc40a1, Slc15a2, Prg3, Rasl10a, Cybb, Amigo2, Trim7, Cd59a, Noxred1, Ms4a6c, 1700009J07Rik, Liat1, Kctd6,
Rps6kc1, Flna, Ndrg1, Dennd2c, Klhl9, Cry1, Grap, Susd1, Ski, Ptpn22, Hspa4l, Cd40, Osbpl3, Pfn4, Il12a, Egfl6, Cd2, Bnip3, Gpr137c, Ubxn11, Ctsw, Utrn, Tns3, Pla2g12a, Tubg2,
Ctla4, Arap1, Vkorc1, Zfp938, Zfp94, Vat1, Xaf1, Pafah2, Tmem176b, Gpr174, Gimap4, Nnt, Gna15, Bivm, Zfp945, Ptgir, Zfp760, Frmd4a, Cdkn2a, Sap30l, H2-DMa, Abtb1, Jazf1, Abhd14b, Cryz,
Gtf2ird1, Ndufb4, Kif9, Cnr2, 4930481A15Rik, Fbxo2, Cth, Clip3, Lipa, Susd3, Gm19345, Plekhf1, Gca, Leprotl1, Cers4, Trim2, Rraga, Havcr1, Cpne5, Bbs7, Kif26b, Egr2, Myc, Rasgef1a, Nsmaf
